# anisomycin (part 1 of 2)

Organism: Homo sapiens
Source: DSigDB
Evidence: expression signature from Connectivity Map microarrays

Down in HL60 cells (1033):
GUSBP9, SNORA73A, SPG21, PDCL3, CCL2, ELMO2, UBAC1, XBP1, RTN3, MCM10, SLC38A10, GNB5, DPYSL2, MIR4707, MPST, ADCY7, DCTPP1, SNORD14D, BATF3, TMEM158, SUN1, MCM5, RAB31, DISC1, HMGB3,
SLC7A6, HERC5, IDH1, NUDT6, KCNN4, DHCR24, IFFO1, MID1IP1, TOMM20, PKP4, ACAA2, AGO1, HEG1, IFT25, AGPAT5, ESPL1, RHOF, CMPK1, AHNAK, RNF44, NUP85, AP3M2, TCF3, GGH, BUB1B,
AUNIP, MCM3AP-AS1, LPGAT1, CPT1A, TTC13, ANKRD36B, ABR, RPP40, GTF2I, PLEKHO1, RMND1, TMEM243, URB2, MLXIP, MGRN1, SLF2, ADSL, PDIA6, TBC1D9B, MTHFD1, LOC202181, VKORC1, GM2A, TMEM97, ACD,
ORM2, GRHPR, GYPC, PSRC1, NDRG1, SCCPDH, DSN1, CAMSAP1, MGAT1, HSPA6, PIK3C2B, FOXM1, HACL2, SQLE, ASB1, RNASE2, CDC7, PALB2, POLR1G, SH2D3C, PLK1, IKZF1, TRAM1, BTN3A3, RPS6KA2,
DHFR, GTF2IP1, AARS1, DUSP7, STMN1, F8A3, VCAN, KIAA0930, BRD3OS, SVIL, PDCD2, RASSF2, BHLHE40, TPM1, LONRF1, TGFBRAP1, ACACA, MPRIP, SLC25A15, CDC16, TSNAX-DISC1, NAE1, HPCAL1, EHMT2, RUNX1,
LGR4, ANP32A, RFC4, CHAC1, CTBP2, TRIB3, PNPLA6, FAT1, ITGB1BP1, LY9, SNHG14, FBXO5, RAB29, ANPEP, LCMT1, RHOBTB2, ZNF248, SNHG3, LYPLA1, RAB4A, SASH3, NEIL3, CCND3, FANCA, SORL1,
DCK, PGM3, RRS1, BLVRA, RRP1B, PSAT1, LMNB2, STAG3L1, SLC1A4, TRIM66, UROD, CCNF, DYRK2, PFKL, TNS1, CDC6, BCL2, PRR11, SLC1A5, IMPACT, TENT5A, CCNG1, GNPTAB, CBS, UBE2L6,
SETP4, PAGR1, EHBP1L1, SSH1, FBXO16, MRPL34, DBN1, HDAC4, DPY19L1, GLT8D1, NT5DC2, CHEK2, CBX5, IMPDH1, IVNS1ABP, GALNT6, KCTD12, MAN1B1, CIDEB, SOX4, GART, POP1, NCF1B, NSD2, IPO5,
XRCC2, SNX10, URI1, RALGDS, MT1F, MCM7, ATP2B4, GINS1, FAM111A, NAA40, NCF1C, METAP1, ADGRA2, PCLAF, ERG28, TSPAN14, GNB1, RAD54L, RNF144A, ARAP1, DGKZ, HHEX, FHOD1, EPRS1, TFDP1,
DGKD, CTSG, GMCL1, CCDC51, PLP2, CBX6, GLRX, DLEU1, BMPR1A, CERK, TMED10, CST7, PARP1, LTB, LAPTM4B, DDX11, PRKCSH, TMEM45A, OXSM, PRKD3, CYB5A, BRD3, HSD17B11, NCF1, NMRK1,
EIF3A, MARS1, PCNA, ENTPD1-AS1, USP22, AKR7A2, GTF3A, GMNN, STX7, ADCY9, CYBC1, HADH, LDLRAP1, NUCB2, GET1, TWF2, MSN, KCNAB2, SLK, DICER1, NEFH, TMEM106C, TULP4, NTAN1, RFTN1,
COLGALT2, KIF21B, SORD, CSNK2A1, TMT1A, BTK, CIT, LAT2, FEN1, TSPAN3, USP48, F8A1, DDOST, TTLL12, SERPINB6, UNG, TUBB, IDH2, VGLL4, LIG1, VPS13A, AMZ2, C11orf24, KIZ, TSEN2,
DNASE1L1, LAIR1, F8A2, PDXK, PIK3CD, SPP1, FOXN3, RAC2, HERC2P2, MIR124-1HG, TUBG1, DCLRE1B, RBL2, PLCL2, THAP11, EIF2AK1, PEDS1, SNORD116-28, LOC100093631, LASP1, APPL1, DUSP3, TRIM14, UBE2V1, ZFP36L2,
HERPUD1, GGA2, PGM1, NFATC2IP, ANXA8, RPL37A, CKLF-CMTM1, GUSBP3, PTP4A2, USF2, LOC100506403, RAB22A, RIOX2, PBX3, SEPTIN9, GINS2, TBC1D30, E2F8, ABCC1, HK2, CDKN2C, CCNE2, RFC5, ENDOD1, SNORA70,
ANP32B, MSRB1, UGDH, MAZ, NT5C1B-RDH14, SAC3D1, PMS1, CHAF1A, SLC39A14, GNL3, LOC100653061, MEN1, FUT4, FECH, ITM2C, CSNK1E, MLST8, RRAGD, MSH5, SKP2, TOR3A, RNF41, POLRMT, CLN3, ZNF395,
ENTREP3, EXOSC4, SLC2A1, APOBR, LGALS9, MEGF9, NOTCH1, PYCARD, MYO1F, RNF187, ANKRD27, ITPK1, SNORD107, HJURP, MICB, DENND10P1, STARD7, SNRPA, PKD2, PDIA4, LYL1, SFXN1, HNRNPDL, GJA9-MYCBP, SIVA1,
KIAA0485, ITPKB, ZFP64, SEPTIN6, MCM3, HNRNPA0, SEMA4C, NTSR1, CD244, PRKY, AK2, ADH5, LANCL1, HEBP1, CDCA3, DDIT4, PUS7, SHLD2, ZBTB14, NDRG3, PRKX, NREP, ENG, PON2, LY75-CD302,
MTA1, LIPA, IL16, RBMS1, FBXO41, PCYOX1L, LILRA2, GOLGA8A, HCK, CDK2AP1, ADGRA3, SNORD115-7, DEGS1, KIF18B, NFE2, FAAP100, CD33, TM6SF1, CXXC1, HNRNPR, ENC1, KPNB1, TBC1D5, CALHM2, GOLM1,
EXTL2, GPSM2, RAB5B, CBX1, TJP2, ORC1, PPARD, SEC61A1, ZNF652, PRKCD, BICD2, TKT, WSB2, CAMK2G, THEMIS2, MAN1A2, IMPA2, PLCXD1, PHGDH, ZBTB24, SS18L1, LOC100272216, TRIM22, RITA1, PDIA5,
PRKDC, BCOR, SUMO3, TPGS2, DNAAF5, STC2, SUPT16H, TPD52, SIGMAR1, CCNE1, WWC3, RNF130, TXNL4A, GALNT11, CNN2, GPD1L, COMT, AKT3, ARHGEF6, TCOF1, CEP68, BCL11A, DGCR8, SPHAR, ATP2A3,
EXOSC2, RNF126, DIXDC1, OSBPL3, SYK, NDST1, PATZ1, MPPE1, TROAP, CD48, MAPKAPK3, CRYBB2P1, HILPDA, DZIP1, SLC7A1, P2RX1, AKAP7, CTBP1, DHRS1, PDK3, SLC16A1, C1orf174, SLC25A37, PPT1, CLPP,
CD14, TGFB1, ZBED1, TTC3, STK10, UBE2I, NIBAN1, CD302, ZNF516, TYMS, GSN, NELFB, TIMELESS, RBBP8, RNPEP, DCAF16, ITGA5, AP2A2, TDRD7, ANXA8L1, GOLGA8IP, SDHAF1, GTSE1, SNRPN, PRMT2,
GOLGA8O, PRIM1, CBFB, ARB2A, SEMA4D, SET, MIEF1, HLTF, DNAAF4-CCPG1, TECR, RAP2A, PEBP1, GEMIN4, DSCC1, TAF9B, PECAM1, SERPINB1, ATIC, KEAP1, ELK3, NISCH, RGS10, APP, JPT2, NOD1,
FAM20B, IRAK3, NFATC1, ZNF443, TBC1D2B, NFE2L1, MCM4, CTC-338M12.4, SIPA1, HMOX2, DPH3P1, FGR, EIF2AK2, RIPOR1, RCN2, SH3YL1, PASK, COLGALT1, MPHOSPH8, CDC20, PCK2, ZNF318, MIR124-1, XPOT, AKT1,
N4BP2L1, CASP2, ENTR1, EIF4EBP1, AMPD3, ZNF573, PSMG1, TCFL5, NGLY1, DDHD2, KLF11, MSH2, PLXNB2, ICAM3, FUT7, VAT1, RAD17, NUP62, SLC7A5, FYN, MYCBP, LINC00342, BCR, HERC2, GRK6,
POLG2, RUFY2, ORAI2, VSIG4, SLC19A1, GRN, TRIB2, PKMYT1, PTPN18, CORO1A, HEATR6, NRGN, MYB, PTK2, FKBP11, RPIA, TRPM2, FHL1, BLM, NR2F6, CEBPA, APEX1, GFI1, MDN1, MARCHF8,
SLC2A4RG, POGK, MFHAS1, LPCAT4, R3HCC1, ARF3, BTN3A2, OTULINL, MAST3, DDX12P, SLC35E2A, CDC25B, BLTP2, KIFC1, PIP4K2B, TLCD3A, TIMCC, DCUN1D4, ZNF512B, MFNG, VDAC1, GOLGA3, AP3S1, RNASEH2A, COTL1,
IDS, SLC27A2, RAD54B, SAMHD1, FLNB, PTK2B, PGRMC2, TACC3, WARS1, KDELR2, BIN2, UBE2G2, CAMLG, RBBP4, TNS3, TRAK1, MKI67, MECP2, MPHOSPH9, TM7SF3, OSBPL1A, RREB1, HIP1, HGF, EVL,
SMYD2, CCPG1, TMC6, MSH5-SAPCD1, CYBRD1, PRDM13, DVL3, MORC2, ACTL6A, ANP32A-IT1, NUP210, DEXI, POLR1E, HERC2P9, MMD, TBC1D10B, CDC42BPA, RPL10, SGF29, SERPINA1, FANCE, ZC3HAV1, PEDS1-UBE2V1, PABPC4, CBR1,
ATP10A, ERO1A, MAP4, CD300A, SFXN3, SIRPA, COX20, C1orf216, MCUB, MAP3K5, FES, ZNF467, ASB13, BDH1, POLR3B, MAT2A, TRIM27, AHCY, CKLF, RAN, WDR76, TBC1D1, ST3GAL1, RIN3, CCND2,
FKBP1A, UBL4A, IGF1R, BST2, ATP2A2, RNF24, VLDLR, CAMKK2, CALU, SNORD115-13, CENPI, ARHGAP45, DKFZP586I1420, EP400, NSUN5P1, DUT, SMCO4, STX2, SNORD14C, BARD1, ITGB2, SYNE3, WDR3, RGS19, MSMO1,
DEAF1, SLC35E1, PDCL3P4, TOP2A, CASP8AP2, ERCC6L, CDK4, CCDC85B, CEBPE, PRPSAP1, ZMYM3, METTL9, KANK2, FXYD5, SLC6A8, REPIN1, GGCT, POLD1, IL17RA, NADK, SAXO6, PTER, ELOVL6, MNT, NT5M,
MCM2, SIGLEC7, MCAM, SLC37A4, STOM, UBXN8, RETREG2, PRKCA, WDR6, CIZ1, SLC43A1, SOBP, ARHGAP1, PRPS2, PRRC2B, PLXNA1, ZC3H14, CARS2, UBTF, HMGA2, CKAP4, RPS6KA1, ACTN1, ST3GAL5, KLHDC3,
ANXA4, PSTPIP2, ANXA11, NCAPD2, UBE4B, CEBPG, SAPCD1, CTSB, AP1S2, ASRGL1, MGAT5, CEL, ACVR2B, MGAT4B, FBXO9, SNORD115-26, RASSF4, QKI, MLEC, NUCB1, AKAP11, VPS35, FANCI, KBTBD11, THYN1,
GTPBP3, NQO2, USP1, CDT1, ESYT1, PHB1, LRP8, PBXIP1, SMAD1, PAXIP1, NSUN5P2, DENND10, CX3CR1, GRB10, VPS37A, ASXL1, RPL28, ANXA6, TBL1X, HSPA8, SLC27A3, WT1-AS, NACC2, INAVA, CARHSP1,
ASS1, YEATS2, SLC4A2, NFATC3, GCSH, CBFA2T3, CD9, RSAD1, ARHGEF40, MIR1178, LYST, BNIP3L, MS4A6A, RBM38, PALM2AKAP2, SRM, ENO2, SLC25A12, NCKIPSD, FANCF, GATA2, FPGT, CCR2, AKAP1, LARP1,
ZNF589, SAMM50, NRN1, MTMR4, TNFSF10, SSX2IP, ATF5, ORM1, TULP3, GANAB, FBXW2, SNORD19B, FUCA1, RBFA, RAD51, BCL7A, HECTD3, NASP, TARBP1, ZNF292, SPIN1, POLQ, DENND2D, SYPL1, RUNX3,
MINK1, DCTN1, TTC3P1, ZNF692, TMEM109, FN1, TRMT2B, RAD9A, SLC29A2, RHOBTB3, CLSTN1, MS4A3, NCOR2, ICMT, LMNB1, STK39, POGLUT2, GSE1, RDH14, SHMT2, COQ8A, HPS6, NTAQ1, GALNT3, PPM1F,
WDR59, SCRIB, GRAMD4, WT1, YME1L1, CAD, PTCH1, ARRB1, CHST12, MAN1C1, KHSRP, SSRP1, MRPS30, NENF, LIMK2, SH3BP2, NDST2, HDHD5, HELLS, SCD, EXOC3, FLOT2, VOPP1, LPCAT1, SRF,
LSS, GATD3, CADM1, CNP, MYC, MYBL2, SLC35E2B, PTPN6, ERAP2, MPO, NPRL2, C2CD2, C8orf60, DENND3, ABCD3, SCAP, MIR1306, SLC38A1, SLC5A3, INSIG2, SARS1, ALDH3B1, RGS16, MSH6, TMEM223,
MRPS2, PSMB9, SCAMP1, PTAFR, INPP5D, FLT3, ST3GAL2, SLC39A6, PRRC1, S100PBP, SELPLG, LOC642846, SEPHS1, CSK, RPA1, CEP43, RBFOX2, PTPRCAP, MRGBP, SLA, LMO2, SNX1, ARHGAP12, ASNS, VAMP1,
CYTH4, TPBG, PLOD3, HAUS4, TUBA4A, CD1D, ADM, ALDH5A1

Up in HL60 cells (1142):
SH2D2A, AGO3, SLC25A46, UBE2H, C21orf91, GABARAPL1, CTNNBL1, NR4A3, PPARG, LARS2, DCAF8, EGR2, P2RX4, HCAR3, KLF6, BACH1, PTPRO, H4C6, DMTF1, FPR1, AMY1A, SETBP1, WAC, CRK, MRPL46,
TNKS2, SMAD3, PTBP2, PIAS1, SMNDC1, ATF7IP, H1-0, TRMT1L, ZBTB43, CENPE, TOX4, H2AC13, FAM13B, KDM6B, ZNF253, LAMA2, TYW1, UBAP2, ZFX, MORC3, INTS6, TRAF1, AKIRIN1, KPNA1, CELF1,
HOMER1, ZNF226, MAPK1IP1L, C2orf42, PGGT1B, ZNF764, AGFG1, PTGER2, AHR, SNAPC1, NR4A1, EREG, YAF2, ZKSCAN5, CLK1, ZFAND5, ALKBH1, NRP1, LRRC37A3, HSF2, H3C3, KLHL24, CD69, RSRC2, RASGRP3,
ALG13, ACVR1, IP6K2, H2BC8, IL10RA, MBNL2, ARID5A, MITF, MED13, YME1L1, RNF19B, CCNL1, SCYL2, GNA13, NUP58, H4C16, SIRT1, CLEC4A, SAP18, SQSTM1, MTMR3, PPWD1, GNG11, STRN3, KDM5B,
POLR1F, DXO, PRPF38B, SOCS5, PAPOLA, ARFGAP2, TRAFD1, PAQR6, RABGEF1, RAB5A, CD55, HSPE1-MOB4, DNAH17, XRCC4, ABCA1, NEAT1, KIN, RPS6KB1, RBM25, HSPA4, KLF10, RBKS, ZNF10, TSLIG2, CDC27,
STAM, RRN3P1, H4C3, DUSP1, H3C11, CHUK, CDC40, CYTIP, BTG3, PRKCA, MGAM, MAP2K3, PTS, PIBF1, CCL3, MON2, CNOT3, WBP4, CSRNP2, NPC1, PLSCR1, AP1G1, MAU2, BLTP3B, LYN,
RRP12, UBE2V2, FNIP1, KLF4, GPR65, FOXO3B, ARPP19, SPRY2, H1-2, MAP2K4, G0S2, ZNF8, STX11, PCGF1, AVPI1, RAB3GAP2, CREM, H1-4, NAMPT, SGK1, H3C10, RAB21, PEX16, SAP30BP, KRCC1,
CCL4, STX5, ARID3B, STAM2, TRAF6, HIVEP1, N4BP1, FOS, MRPS18A, RBM4, ITCH, KPNA4, USP25, STK17B, TOR1AIP1, ZNF24, KPNA6, PSME4, RAB22A, ADAM10, YY1AP1, ZNF654, CASP1, JMJD1C, MFAP3,
GPR107, KAT5, CASP9, CHIC2, PTGER4, ZNF432, ZNF410, TRA2B, AMY1B, TASOR, TRIP11, MCTP2, PIK3C3, CXCL8, TPM4, MPHOSPH6, B3GNT2, RAB1A, TOM1, H2BC15, ZNF107, DTNA, FOSB, PRKACB, IL1R1,
RPP38, CREB1, PDE4B, BAZ1A, APOOL, FAM193A, CLK4, RNGTT, RBM19, OGFRL1, HMGCS1, CBLL1, ZNF79, C3AR1, STAG1, ZNF200, AP3S2, NFKBIA, PMAIP1, SERINC1, ZBTB10, GPN2, CENPC, INHBA, KDM6A,
RGS2, EPHA4, FAM131A, GLS, UBE2S, ZNF671, SIK1, NSUN3, AREG, CXCR4, YTHDF3, UBXN4, FBXO38, CXCL3, PNRC1, FIP1L1, AFTPH, TIGAR, PIP5K1A, CENPN, CDC5L, RAE1, ATG2A, ERCC8, BAG3,
THUMPD2, SAV1, FBXW11, EIF5, ID2B, YRDC, KMT5B, PHACTR1, SH3BP5, ISCA1, MKLN1, COQ10B, BMP6, SLC3A2, RXRA, SEC62, H4C4, SLC16A10, GMFB, DNTTIP2, CIRSR, H1-6, ANKRD17, GTPBP4, KAT6B,
TSC22D1, MED1, LRRC37A, WDR73, TWIST1, CNOT9, GABARAPL3, ZNF430, PCDH7, RGPD5, RP2, SERPINB8, NXF1, ARID5B, BASP1, YIPF4, VRK2, WDR26, PIK3CG, H2BC10, KLHL18, KYNU, DHRS2, ARK2N, PRDM1,
CHD1, RALGAPA1, PLA2G7, MARCHF7, MIR612, SEC23B, TRIM38, ATP2C1, RELA, TIPARP, RNF11, TLK2, GRIK1-AS2, RNF25, PTPRC, SYNJ1, SS18, DAAM1, YES1, TNFAIP6, PLK3, ZMYM5, PAF1, CD83, RCOR1,
NUS1P3, LRRC37A4P, CASP4, LANCL2, REV3L, PLAUR, CDC73, CSTF1, ARL4A, H3C12, SENP2, LCP2, ING3, SNAP23, FTH1, DUSP10, KDM5A, MED17, TAF2, MTF1, TLR4, YTHDC2, MTMR6, KCTD5, ZNF562,
CEP76, H2BC7, SELENOT, SEC14L1, CDK11B, PHLPP1, TLR1, FBXL5, OSM, JUNB, ATF3, TTI2, ANKRD49, BNIP1, STX1A, PAFAH1B1, UBA6, PPP2R2A, POLR2M, ARL8B, HOXA5, CLCN3, MALT1, OBI1, ATG2B,
TECPR2, SAR1B, H2AC25, ATP6V1A, GOLGB1, ADPRM, PTGS2, CCDC88A, PUM1, PPP2CA, BSDC1, RNF40, TWF1, EML4, H4C11, ING1, EMC6, H3C8, AMY1C, DCTN4, NFKB1, CDK17, RAB8B, TSTD2, LARP4,
MED27, TAB2, H4C5, SUPT20H, SNRK, H2BC6, CCNT2, YTHDC1, DHX29, MAD2L1BP, SHOC2, RC3H2, ZSCAN26, H2BC4, H2BC9, ARID4B, LAX1, UBXN7, OLR1, SMG8, TP53BP1, NF1, CSTF2T, ENSA, RBM22,
SP2, IL1A, RND1, LOC100996792, MLLT11, GPHN, ZNF273, FAF2, PFDN1, USP8, ZNF675, UBR5, FCMR, KHDRBS1, TVP23B, PNOC, SENP5, TNFAIP3, PHLDA1, PPP1R15A, MOB4, IL23A, ZFR, SLC26A2, DIABLO,
EGR3, LONRF3, H3C6, ZNF586, BAZ2B, RUNX1, VRK3, NR4A2, BCL3, BRD2, TRAPPC2, CREB5, EXOC1, BTN2A1, STX18, KHNYN, ABI1, RHOC, LARP4B, FPR2, BBS10, UBE2W, MTPAP, SPECC1L-ADORA2A, ARF4,
ARFIP2, SNX11, SLC9A1, BTG1, ZBTB6, GABPA, RGS1, RYBP, RGPD4, SRSF6, IL1B, ANKRD12, ILRUN, SUSD6, ANKRD10, ID2, MEX3C, HCCS, FTH1P5, USP34, NEMP1, SRPK2, RBM48, ZNF281, THBS1,
BRAF, H4C2, MFN1, FILIP1L, ZNF518A, ABCB1, YOD1, USP36, CGGBP1, ENPP2, PNRC2, DDX52, MIR4738, PPP4R3B, LIN7C, H4C13, IDI1, NGDN, ERCC4, BCL2L13, CDK11A, CLEC2B, H4C9, PDE3B, SUPT6H,
ZNF350, PAPSS2, TRIM23, PHIP, PRPF4, ARPIN-AP3S2, NDEL1, DSE, PITPNA, TRAF3IP3, MAP1LC3B, GCC2, ADORA2A, NEMF, SAR1A, GK, LAMTOR3, CYTH1, RIT1, ATP13A3, AVL9, ZNF506, HEXIM1, ZNF274, DOP1A,
CYLD, CREBBP, ELL2, MINDY3, OGA, ZNF217, RGPD8, STK38L, PPP4R3A, DDX3X, ANAPC10, TRAPPC14, NAPG, BIRC3, ABHD5, UBAP1, RGS13, BIN3, TLR6, TANK, TRIM25, CYP20A1, LRRC8B, ZSCAN9, DESI1,
HIF1A, NUMB, ZBTB17, SAMSN1, SEC22B, KRR1, SEC24A, RESF1, IL6ST, IRGQ, ATP6V1B2, TAF7, CSNK1A1, TMOD1, WARS2, RSF1, H2AC4, BET1, DNAJB2, CDK8, ATAD2B, THAP1, ETF1, AQP9, RIC8B,
CSNK1D, KRT10, H2AC8, GEM, TOP1, CRCP, HLX, H2BC12L, MAFB, RNF6, GOSR1, PPIG, CHORDC1, TMEM260, H3C7, TEX14, TSC22D2, VPS37B, ADNP2, FOXJ3, ARID4A, CDKN2A, GK3, CHMP2B, KIF13B,
NCOA3, WDR47, LOC100506718, TPP2, RAB7A, PRKAA1, PPP2R5C, ABT1, HMG20A, MED18, PLEKHM2, ZP3, RHOB, PEX7, TOGARAM1, NRBP1, MIR22HG, PIK3R3, DDX10, RIPK2, H2BC12, ST7L, BPTF, DUSP4, DUSP8,
LINS1, UEVLD, ZNF35, TUT7, ZNF134, BRWD1, CCL20, GON4L, ZNF614, PSMD12, PCNX1, LPXN, SDF2, MAFF, SCYL3, SDC4, PTX3, MAEA, SSBP2, RNF111, HRH1, SPTLC1, IRS2, WDFY3, UBE2D1,
ZNF227, IP6K1, THAP9-AS1, IER2, PTPN1, YWHAZ, DDX27, LPCAT3, EZR, TRAF3, SCFD1, TRIM33, BCLAF1, ODR4, SMIM7, WDR44, VCPIP1, FEM1C, BCAS2, ZC3H7A, RAPGEF6, TNIP2, FOXO3, HBP1, RNF114,
ACYP2, ADAM17, RIF1, PDLIM5, RPRD1A, H3C2, NEU1, NT5E, MOB1A, TGIF1, IKZF5, SPAST, NR2C2, GIGYF2, CIAPIN1, RASSF1, SFPQ, FAM53C, BRAP, PDK1, TTC33, CDKN2AIP, EVI2A, WASHC4, LOC401317,
H2AC14, RGCC, RRN3P2, MYZAP, PRP4K, AURKA, COPS2, CXCL2, H4C15, CHST11, ABCE1, CCNT1, MAP3K8, CHMP1B, ID3, ATP9B, SPRY1, ERO1B, APOLD1, NR3C1, RANBP2, WIPF1, TFEC, DNAJB4, ARMCX3,
ARFIP1, H2AC15, PLAU, DOCK4, IL19, H4C1, LRIF1, SAFB, TMEM135, H2AC18, DGUOK, CCNH, MYNN, H3-3B, TXNL4B, MAP3K2, MAP3K14, GBP2, H2AC6, BPNT2, MPDU1, MCL1, DLGAP4, IFIH1, RNMT,
RBM23, S100A13, EGR4, SATB1, BLZF1, FBXO28, ZNF394, SCAF8, YAP1, SOD2, TFE3, ECD, XIAP, PLA2G4A, FLRT2, CDKN1A, DHRS9, SAT1, PICALM, RALGAPB, APPBP2, IER3, H2AC7, TIMM10B, PANK4,
CDKN2A-AS1, ZSCAN16, NFE2L2, SLC12A6, NAB1, VAMP4, HCFC2, CDC37L1, PPP1R10, BCL2A1, PPP1R2, THADA, RELB, TAF4B, H3-3A, WAPL, PDE4D, RB1CC1, CHMP4A, ETS2, ZNF14, YIPF6, SIPA1L1, FNDC3A, UBE2B,
TUBB2A, TXNIP, BZW1, ARIH1, MIR22, H4C8, AURKAP1, TNFRSF10B, CCL3L1, ZNF140, JUN, GOSR2, GABPB1, ETNK1, EFCAB14, MBNL1, EGR1, RBM7, SOS1, NAA35, DUSP2, RBM5, RBM14-RBM4, KMO, ZBTB11,
NCALD, RNF146, ZNF280D, ZKSCAN1, METTL22, H2AC16, NFIL3, BTG2, MED21, ZNF571, TRAJ17, NRBF2, FNDC3B, ANGEL2, VCPKMT, ABRAXAS2, CELSR3, ATG5, ATP2B1, TMEM87A, GTF2B, SEC23IP, TNFSF9, GALK2, SOCS3,
H2AC17, DR1, FASTKD2, NIT1, ZNF211, CPD, C6orf62, EAPP, PPP1R12A, FOSL2, DEDD, PPIF, RAB9A, DNAJB6, YIPF3, STK17A, DHX8, PRDM10, R3HCC1L, STAP1, GIN1, DCP1A, NOAZFP, PSPC1, LRRC37A2,
ZNF222, CHCHD7, GCC1, ZNF335, CLIC4, HPS5, HUS1, CASP8, TUFT1, AMY2B, ADARB1, H3C1, IL24, IST1, WEE1, TERF2IP, CFLAR, SNX13, TIA1, ZKSCAN4, SREK1, TP53BP2, NUP98, SZRD1, TSG101,
DUSP14, UPF2, NECAP1, FEZ1, UBR2, PLA2G4C, TFPI2, CLDND1, PHF20L1, AKAP8, ZNF207, TAF9, POMZP3, ZFYVE16, MOSPD2, ZFP36, MED6, WHR1, ZSCAN31, PTP4A1, SAP30, KLF9, ACP2, BCL6, KIF18A,
IFRD1, ATF6, ABCB4, GCH1, CGRRF1, H4C12, TNFRSF21, CDV3, TRAV20, LPAR1, PHLDA2, PI4KB, EP300, POLDIP3, ZNF267, GUF1, ZEB2, AHCTF1, TMF1, PID1, MAP4K3, DECR1, DBT, RGPD6, MAP3K7,
CYP1B1, RBM15, H2AC11, LOC100129518, TRIB1, FEM1B, MOSPD1, PPM1B, ANKRD28, H2BC21, PELI1, GPATCH2, SNIP1, MRPS31P5, CCL3L3, KLHL20, ARL4C, TERF2, MAPRE1, ASF1A, CWC25, KCTD7, H2AC12, HIVEP2, FKRP,
RCAN1, ZSCAN12, ELF1, MET, MEF2A, SMU1, PEX13, FUBP1, FERRY3, MTF2, H2BC11, ZC3H13, SNX16, NFKBIE, ARFGEF1, SPAG9, C10orf88, GCOM1, IMPA1, FAM149B1, MAN1A1, IL2RG, RIOK3, EIF4E, CNOT4,
ZNF230, AFG2B, XPO4, THSD1, H2BC5, HTATIP2, NUS1, JARID2, CD44, CLPX, SYT11, TAF1A, SIK3, NFYC, NMD3, USP15, LIG4, GMEB1, RIOK2, GPR183, COQ7, H2AC19, LOC100506403, SMCHD1, GLA,
SOS2, TSPAN31, RBM8A, ISG20, MR1, ANXA1, ZNF468, RRN3, ZBED5, RRP15, KIF20B, IRF7, DCAF7, MCTP1, COIL, ACTG1P4, POLR3C, TBK1, USP12, IL1RN, RO60, DOCK10, JUND, NUFIP1, SAFB2,
TRAC, PPM1D, TRMO, MEF2C, NFKB2, PPP3CB, PRKAR1A, SERPINB2, REL, ELP3, NFAT5, ZNF184, PEX12, PINLYP, MTRR, SRPK1, PTPN22, AMY2A, DENND4A, JOSD1, CRADD, PSEN1, NIPBL, H4C14, H3C4,
WDR48, KANSL2, HBEGF, ZEB1, PPP3R1, EXOSC7, RGPD3, AKAP17A, NAT1, SKIL, GADD45A, GOLIM4, LIF, FCAR, DCTN5, H1-10, EPB41L3

Down in MCF7 cells (307):
ABCC5 ABCD3 ABHD10 ABLIM1 ADCY9 ADD3 ADGRA3 AGAP1 AGPAT5 AHSA1 AKAP1 ALDH3A2 AMIGO2 ANKRD36B APAF1 APEX1 ARB2A ARMCX1 ASB13 ATP2A2 ATP6V0E1 B3GNT2 BAG3 BDH1 BICD2
BLVRA BNIP3L BRD3 BRD3OS BRINP3 C1GALT1C1 C1orf174 C1orf216 C2CD2 CALM1 CALM2 CALM3 CAMKK2 CAMSAP1 CANT1 CARHSP1 CAST CBR1 CBR3 CBX5 CBX6 CCDC51 CCNE2 CCNG1 CD2BP2
CD9 CDK19 CENPB CHST15 CKAP4 CLP1 COQ8A CPOX CROT CRYBG1 CRYZ DERL1 DIP2C DKK1 DNAJA1 DNMT3B DOLK DPH3P1 DPYSL2 DSCC1 ECI2 EI24 EIF2AK2 EIF4A1 EIF4EBP2
ELK3 ENDOD1 ENTPD1-AS1 ENTREP3 EPB41L4B ERCC6L ERMP1 ERVMER34-1 EXOSC4 F8A1 F8A2 F8A3 FAM20B FAM50B FASTKD1 FBXW2 FEN1 FRAT2 FUT9 GALNT6 GEMIN4 GEMIN6 GET1 GJA1 GMCL1
